Organism: Homo sapiens
Source: Enrichr library LINCS L1000 Chem Pert
Set type: genes differentially expressed after treatment with a drug or compound
Resource: https://clue.io/

Up-regulated or higher (93):
- MPZL1 (myelin protein zero like 1)
- RPA1 (replication protein A1)
- ZNHIT2 (zinc finger HIT-type containing 2)
- GRIK1 (glutamate ionotropic receptor kainate type subunit 1)
- ADCY2 (adenylate cyclase 2)
- RPL31 (ribosomal protein L31)
- NQO2 (N-ribosyldihydronicotinamide:quinone dehydrogenase 2)
- KRT5 (keratin 5)
- RBKS (ribokinase)
- ATP11B (ATPase phospholipid transporting 11B (putative))
- SLC29A1 (solute carrier family 29 member 1 (Augustine blood group))
- PLXNA1 (plexin A1)
- CDHR1 (cadherin related family member 1)
- LAMB4 (laminin subunit beta 4)
- RIMS2 (regulating synaptic membrane exocytosis 2)
- C2CD5 (C2 calcium dependent domain containing 5)
- DUSP6 (dual specificity phosphatase 6)
- PKLR (pyruvate kinase L/R)
- RNASEH2A (ribonuclease H2 subunit A)
- CNTN1 (contactin 1)
- SLC26A1 (solute carrier family 26 member 1)
- ATXN10 (ataxin 10)
- POP5 (POP5 ribonuclease P/MRP subunit)
- CDH3 (cadherin 3)
- NR0B2 (nuclear receptor subfamily 0 group B member 2)
- ZNHIT3 (zinc finger HIT-type containing 3)
- POLR2J (RNA polymerase II subunit J)
- L1CAM (L1 cell adhesion molecule)
- ADH5 (alcohol dehydrogenase 5 (class III), chi polypeptide)
- RPL18 (ribosomal protein L18)
- SERPINB13 (serpin family B member 13)
- FRS3 (fibroblast growth factor receptor substrate 3)
- DYNLT3 (dynein light chain Tctex-type 3)
- KCND3 (potassium voltage-gated channel subfamily D member 3)
- SNAPC3 (small nuclear RNA activating complex polypeptide 3)
- JPT2 (Jupiter microtubule associated homolog 2)
- SIKE1 (suppressor of IKBKE 1)
- SLC30A10 (solute carrier family 30 member 10)
- GDI2 (GDP dissociation inhibitor 2)
- ERC2 (ELKS/RAB6-interacting/CAST family member 2)
- ZNHIT6 (zinc finger HIT-type containing 6)
- SRGN (serglycin)
- SOX11 (SRY-box transcription factor 11)
- REEP4 (receptor accessory protein 4)
- PLXDC1 (plexin domain containing 1)
- SPPL2B (signal peptide peptidase like 2B)
- GOLGA2 (golgin A2)
- NRP2 (neuropilin 2)
- PODXL (podocalyxin like)
- SLC3A2 (solute carrier family 3 member 2)
- ZNF79 (zinc finger protein 79)
- RPA2 (replication protein A2)
- SRPK3 (SRSF protein kinase 3)
- SPN (sialophorin)
- HSD17B11 (hydroxysteroid 17-beta dehydrogenase 11)
- SLC27A3 (solute carrier family 27 member 3)
- ASRGL1 (asparaginase and isoaspartyl peptidase 1)
- GNG5 (G protein subunit gamma 5)
- PLXNB1 (plexin B1)
- RFPL2 (ret finger protein like 2)
- CEP76 (centrosomal protein 76)
- PLP1 (proteolipid protein 1)
- ENTREP3 (endosomal transmembrane epsin interactor 3)
- RREB1 (ras responsive element binding protein 1)
- CRTAP (cartilage associated protein)
- SLC38A7 (solute carrier family 38 member 7)
- SPINK2 (serine peptidase inhibitor Kazal type 2)
- OPRM1 (opioid receptor mu 1)
- CAPN9 (calpain 9)
- PLCE1 (phospholipase C epsilon 1)
- SQLE (squalene epoxidase)
- CPD (carboxypeptidase D)
- RFX1 (regulatory factor X1)
- PPP1R14B (protein phosphatase 1 regulatory inhibitor subunit 14B)
- INTS9 (integrator complex subunit 9)
- KBTBD11 (kelch repeat and BTB domain containing 11)
- SSTR3 (somatostatin receptor 3)
- PRX (periaxin)
- IRF1 (interferon regulatory factor 1)
- SRC (SRC proto-oncogene, non-receptor tyrosine kinase)
- SLC22A1 (solute carrier family 22 member 1)
- ATP2C1 (ATPase secretory pathway Ca2+ transporting 1)
- MNAT1 (MNAT1 component of CDK activating kinase)
- CCL25 (C-C motif chemokine ligand 25)
- PLSCR2 (phospholipid scramblase 2)
- ZNF783 (zinc finger protein 783)
- IAPP (islet amyloid polypeptide)
- C5 (complement C5)
- NPEPL1 (aminopeptidase like 1)
- ZNF329 (zinc finger protein 329)
- TMT1A (thiol methyltransferase 1A)
- ANP32A (acidic nuclear phosphoprotein 32 family member A)
- SOD2 (superoxide dismutase 2)

Down-regulated or lower (17):
- ATP6V0E1 (ATPase H+ transporting V0 subunit e1)
- CGREF1 (cell growth regulator with EF-hand domain 1)
- MYDGF (myeloid derived growth factor)
- HFE (homeostatic iron regulator)
- INTS3 (integrator complex subunit 3)
- BMP7 (bone morphogenetic protein 7)
- DRD1 (dopamine receptor D1)
- DNAL4 (dynein axonemal light chain 4)
- CDC42BPA (CDC42 binding protein kinase alpha)
- HLA-DMA (major histocompatibility complex, class II, DM alpha)
- ABCC6 (ATP binding cassette subfamily C member 6)
- CDK10 (cyclin dependent kinase 10)
- MELK (maternal embryonic leucine zipper kinase)
- RRN3 (RNA polymerase I transcription factor RRN3)
- EPB41L1 (erythrocyte membrane protein band 4.1 like 1)
- TBC1D31 (TBC1 domain family member 31)
- BABAM2 (BRISC and BRCA1 A complex member 2)

Gene list: CPC006 PC3 6H-BRD-K05649647-20.0
